# MDC1

Organism: Homo sapiens
Source: Harmonizome dataset LINCS L1000 CMAP CRISPR Knockout Consensus Signatures
Set type: gene perturbation
Association: gene-gene associations by differential expression of gene A following perturbation of gene B
Measurement: gene expression by L1000 assay

mediator of DNA-damage checkpoint 1. The protein encoded by this gene contains an N-terminal forkhead domain, two BRCA1 C-terminal (BRCT) motifs and a central domain with 13 repetitions of an approximately 41-amino acid sequence. The encoded protein is required to activate the intra-S phase and G2/M phase cell cycle checkpoints in response to DNA damage. This nuclear protein interacts with phosphorylated histone H2AX near sites of DNA double-strand breaks through its BRCT motifs, and facilitates recruitment of the ATM kinase and meiotic recombination 11 protein complex to DNA damage foci. [provided by RefSeq, Jul 2008] (NCBI Entrez Gene Database, 9656)

Increased expression (250):
SSBP2, ENO2, SPRED2, RGS5, CD320, XPO7, SELENOP, NPEPL1, AKAP8, ARG2, SPRR3, SERPINB4, CDCA4, FTO, SCNN1A, EIF1AY, CRABP2, KRT13, RAD23B, SIRT3, COPS7A, S100A2, MSMO1, IMPDH2, PRDX2,
FGFR3, GSTP1, PLA2G12A, SORD, BPHL, GANAB, MAT2A, ACP3, SERPINB3, RNASEH2A, EIF4E, BEX1, KLHL23, NEFH, KCNJ15, L1TD1, MATN2, SRSF1, NMU, COL4A6, GSTT1, LTA4H, ZBED8, MXI1, POLR3G,
SCG5, KRT6A, OLFM1, SPRR1B, LIG1, KCNN2, EMP2, GPC4, ALDH7A1, SORL1, DNMT3B, HNRNPA3, PCGF2, MAL, FAM13A, WDR7, SLC22A4, PRKCD, HMGB1, AQP3, KIF20A, DLGAP5, ADH5, NTS, PACSIN2,
TSPAN13, ACAT2, HILPDA, MOCS2, POLE2, NME4, CDKN2C, CPE, CDH1, PGF, PGD, JCHAIN, RET, H2AZ2, LAMP3, AKR1B1, PGAP1, PF4, PI3, IARS1, CDKN1B, SYBU, NHS, HMGN5, RAD51C,
ZFP36L1, MZB1, PITPNC1, KIF18A, CDC20, PBK, CYB5A, FANCL, ALDH1A2, PER1, RBMX, RPS4Y1, BIRC5, MAGI2, TMEM255A, KDM5D, FBL, PEX3, PTPRZ1, CACNA2D2, FOXF1, ESR1, CTNNAL1, GALNT7, COL4A5,
PAK1, ALDOC, SEPTIN10, SALL2, CRNN, STEAP1, FAM120A, WDR76, S100A7, ITM2C, HOXB6, EGLN3, TBL1XR1, WFDC2, KANK2, FLRT3, GOT2, EXO1, OAZ1, RPS5, RNF167, PLBD1, POLR2I, PCYOX1L, TEAD4,
CEACAM5, DDR2, ASCL1, LTB, CTDNEP1, PER3, CXCL9, TPM2, SPRR1A, CCNF, TNS1, ADIRF, MBOAT7, TUBB2A, RPL29, B3GALNT1, RHCG, ERGIC3, RPL10, RUVBL1, DCTN4, PRPF4, PRRG4, RPA3, HOXB2,
LY6D, ADK, COXFA4L2, UNC13B, CD99, EPHB2, PHB2, MLF2, SLC6A8, USP4, SRPRA, GINS1, TMEM131L, NARS2, LRRC17, BMERB1, REEP1, PLVAP, NDUFA7, CDC25C, DNTT, MAZ, XRCC5, LIPT1, PIP4K2B,
ACYP1, KIF23, AFF1, THAP10, RAD51AP1, ARL3, AUTS2, NCAPG, LOC730101, SF3B3, TOP1, TUSC3, DENND2B, SHOX2, TPI1, AMMECR1, TPX2, UNC119B, USP7, CETN2, ATP1A2, GNAQ, SOX15, CDH10, HNRNPH3,
NQO2, DET1, FBXO5, DCK, CSF3R, ACTL6A, HCRT, PITX1, SORBS3, HSPA8, ESD, DYNC2H1, HDAC3, IVL, BMP4, SPRY4, GPD1L, E2F8, FABP5, AASS, MSX1, HNRNPAB, SFTPB, BCL11A, SLC25A12

Decreased expression (249):
DKK1, KRT23, THBS1, NRCAM, SGK1, IKBKE, CLEC2B, AMIGO2, CTSD, THBS2, GADD45A, GPX2, HTRA1, C3, KRT7, SLC38A1, TPD52L1, RRAGA, NNMT, VTCN1, EVI2A, DSP, CEL, DDAH1, SFRP4,
PMP22, COMP, CEMIP, CHAC1, TLR4, CYBA, CILP, MXRA5, SPOCK1, EGR3, TOB1, LIF, TAGLN, VSIG4, DAB2, CXCL8, TNFSF10, HMOX1, PLAAT3, IFI6, BICC1, IER5, PROM1, AREG, EMP1,
SCD5, IGFBP1, NFATC3, GABRP, APOD, SNAI2, PLPP2, IL1R1, FBN1, CEBPB, TUFT1, GPR137B, C3AR1, MFAP5, CD163, MICAL2, ATF3, PERP, SORBS2, EREG, LTF, RAMP1, PLIN2, ACTA2, DCN,
INHBA, CEACAM1, SCGB1D2, DACT1, CADM1, MYRF, TCN1, DPYSL2, DYNLL1, SCGB2A1, NLRP2, TYMS, LXN, GCNT3, IL6, RECK, TM4SF4, HSD17B2, SCRG1, CYP1B1, EPS8L2, JAG1, SPON2, MS4A4A, CYTH1,
RARRES1, ENC1, FGF9, BHLHE41, SCGB2A2, ENPP4, KRT19, POLR2D, PTP4A1, POSTN, SPINK1, MACF1, TMEM70, TSPYL5, PTK2B, HSPA2, EGR2, DLK1, ASRGL1, ABCA8, TESC, PEG3, CLEC3B, RGS4, SAMSN1,
DUSP1, IFI27, FGA, DEPTOR, SOX9, MBL2, AKR1C2, CLIC5, CDKN1A, IGF2BP3, CX3CR1, TSPO, MVP, PTGIS, RNASET2, GGT1, RNASE1, RHOF, RNF6, RAB29, PUF60, PHACTR2, PDGFRA, GUCY2C, ACSL4,
HTATIP2, NEDD9, SULF1, BAD, ISLR, MMP7, CRYAB, ASPN, CCNA2, NUAK1, MAPK6, LAPTM4B, KLF4, ZKSCAN1, TMEM158, ELF3, PYCARD, PLEKHB1, COBL, SERPINA5, PTGER4, NPAS2, CST1, TXLNA, PADI2,
RETSAT, STC2, LCN2, TMEM260, PPIC, HSPA1A, YTHDF1, GRAMD2B, SLN, ABHD6, DUSP5, CDH17, PRAME, HEPH, CCNA1, KRT8, FAM171A1, NELL1, NT5E, TRAPPC6A, COTL1, ACSL1, TULP4, MYC, KLK5,
COX7A1, ADAM12, BCL2A1, CFD, FOLR1, PLK2, KRT81, ARPC1B, MAMLD1, GSN, CCN2, PELI1, CFH, LRPAP1, CLDN8, HPGDS, UGT2B28, LIMCH1, ZBTB38, CDH11, ASS1, LRRC8D, SLC30A1, TPSAB1, KIF13B,
SLC3A2, PLIN1, FHL2, PRSS23, DEFA4, BTG1, LRRC15, KLF2, ZNF264, KLF10, HGD, TNNT1, EFNB2, FGB, COX7A2, POLDIP2, CSRP3, FNDC3B, ALOX5AP, H2BC5, SLC67A1, DUSP4, VCAN, AGT

Link: https://ncbi.nlm.nih.gov/gene/9656
